# Fluvoxamine_NCI-H460

Organism: Homo sapiens
Source: Harmonizome dataset Tahoe Therapeutics Tahoe 100M Perturbation Atlas
Set type: drug perturbation
Association: gene-drug perturbation associations by differential expression of gene following drug perturbation
Measurement: gene expression by RNA-seq

Fluvoxamine perturbation in NCI-H460 cell line (Tahoe Therapeutics)

Increased expression (100):
CDH11 PDE10A GBE1 EFNA5 MCL1 FNDC3B GRAMD1B PM20D1 TRIO ESYT2 KYNU EPB41L3 FLNB LIMCH1 PCBP3 MYOF NRCAM ASPH CTIF DYNC1H1 SPTBN1 TBXT GPRC5A PDE4D NCOR2
DOCK4 FLNA CRIM1 RPL3 NBAS NCAM1 NEK7 HIVEP2 SMOC1 DCBLD2 CTBP2 HNRNPA2B1 PDLIM5 PPFIBP1 MTR DGKD NDRG1 TNIP1 SDK1 TGFBR1 TBC1D8 PPFIA4 ERRFI1 PRELID2 AGFG1
HELZ SAMD4A CSRP1 ELL2 ZEB2 AKAP13 MAFK SLC2A3 BCAR3 EEF1A1 TNFAIP3 KDM6A AGAP1 CD109 MGAT5 DNER ADARB1 ADGRD1 GPRIN3 MSN RASSF8 PJA2 LAMA5 CREB5 HSPA8
FAM219A RAB3B BMP6 AVL9 SOD2 ATP2B1 ATP13A3 SLF1 AUTS2 FAM13A ZFC3H1 MYH9 PLEC GPC6 UBAP2L RPH3AL SFPQ COL4A6 ATXN1 DENND3 CFLAR CABIN1 USP9X OGT TGFBI

Decreased expression (100):
CD55 FN1 HSP90B1 GAPDH VIM CYP1B1 TMSB10 PTMA RPS6 PDE3A FTL CANX S100A6 HSPA5 B2M PLCB1 TPT1 SMYD3 RPLP1 RPL12 ADAMTS6 RPL31 RPS8 RPS24 MDM2
RPLP0 RPL26 ZC3HAV1 RPL37A SERPINE2 HLA-B NUCKS1 RPS3 RPS23 NAP1L1 PLEKHA5 RPS12 RPS19 RPL35A MT2A PDIA3 PABPC1 ASH1L RPL19 S100A10 EIF1 RPL23 NCKAP5 MAML3 DPP10
SLC7A11 RBMS3 WSB1 SRGN RPS27A KIAA0825 RPLP2 RPL34 RPL11 RPL36A RPL9 RPS27 RPS29 SEMA3A RPS14 RPL7A HSP90AB1 RGS2 ANTXR1 HSPD1 RPL36 ENO1 RPS25 GNAS RPL37
SOX4 VDAC1 FTH1 BPTF SLC38A2 TIMP1 RPS16 STC1 P4HB RPL35 RPS13 CUX1 NALF1 RPS21 ASTN2 RPL32 CALM1 TBCA TXNRD1 DDX60 HLA-A PBX1 ANKHD1 AKR1C1 SCN3A
